SOCS7
Homo sapiens, Harmonizome dataset CM4AI KOLF21J CRISPRi Gene Perturbation Atlas

suppressor of cytokine signaling 7.  (NCBI Entrez Gene Database, 30837)

Set type: gene perturbation
Association: gene-gene perturbation associations by differential expression of gene A following perturbation of gene B
Measurement: gene expression by RNA-seq

Increased expression (247):
DACT3, ADGRG3, PKD2L1, C9orf152, MGARP, USP50, SP100, NPIPA2, CXCL2, PXDC1, CDK20, SHC4, GTSF1, NBPF1, F2RL2, ULBP3, COXFA4L2, RPA4, DISP2, LGR5, CFAP107, RSAD2, GALR3, ADCY4, FYB2,
APOH, FCGBP, PANO1, MSC, PCDHB1, CHRNB2, SOX18, KCNU1, HES2, SIGLEC5, MMP13, GLYAT, HORMAD1, CASP4, AIPL1, C12orf42, TCHH, LRG1, ALPK2, COL15A1, HAS1, C14orf39, RGPD1, CA10, LRRC61,
BRICD5, TDRD9, MMP28, LGALS4, POSTN, SULT6B1, OTUD6A, PECAM1, FOXJ1, HBA2, OR9H1, MISP3, STING1, GNGT2, CLDN14, MYH6, APOBEC3G, APOBEC3H, PAPOLB, TREX2, GASK1B, VEGFD, INKA1, SPMIP7, ZC3H11C,
ADAMTSL4-AS2, NHERF4, JHY, CATSPERZ, ELOA2, MPIG6B, CIROP, OR52E4, LY6K, PCDHB11, MAP1LC3C, PTPRQ, SLFN14, CRACDL, PIGZ, GJA4, SLC6A18, CELF6, ERVFRD-1, TMCO2, CXCL16, FAM228A, GATA1, PARVG, C4orf50,
LTB, BEST2, LRRC73, PGLYRP2, MIP, NXPH3, FGF7, ESAM, CRYBB3, SLA, ANKRD65, MAP3K19, GOLGA6B, ADAM8, SLC6A13, C22orf42, DPRX, KCNS1, DQX1, STAB2, TIGIT, GAL3ST2, LRRC43, TBXA2R, OR56A4,
NLRC3, AMIGO1, KISS1, RGCC, SERPINB3, PLA2G2C, MEIS1, CASQ1, CPN2, PPP1R27, DRC7, ITGAX, LY6G6D, OR13G1, PLCD4, PDZRN4, KRTAP5-11, MORN5, LRRC3, GDPD4, TP63, PRH2, GPR61, CHST5, CCDC83,
WFDC13, EYA4, KIF12, LANCL3, C17orf78, PADI3, LPAR5, ATP6V0D2, TICAM1, CD80, LCP2, PGM5, RORC, ANXA2R, SPDEF, PDCD1, RASGRF1, GRM6, ADD3, EEF1AKMT3, RPS10, MAP3K1, ODR4, RFTN1, FKBP14,
RNF43, IDO2, KIF27, ADCY9, ACOT13, NQO2, MAP4, GJA1, PPP3R1, ZFP91, S1PR2, TLCD2, PLIN4, CYP2B6, ACTG2, CSRNP1, POU2AF3, SULT1A3, TMEM74B, LRRC28, FAM171A1, NR5A2, ASCL2, HFE, ACVR1C,
SLC35D3, NPIPB7, TBX20, PPEF1, CHRNB4, DHX16, CHODL, RCSD1, COL6A3, PABPC1L2A, ZSCAN32, TNPO1, RND2, RPS16, ABHD12B, PC, PPFIBP1, HECA, TRIM14, ZSCAN10, GPM6B, PLAAT3, CTSC, BDNF, GXYLT2,
PSMG3, ECI1, LRRC3B, GOPC, GPAA1, AAMP, GID4, GPAM, COMMD10, RBM41, SMARCE1, CXCL6, GABRP, TFIP11, KIF2C, TRIM66, RPL11, KCTD14, TMC5, CDYL, LRP8, CCDC69

Decreased expression (138):
- SAMD10 (sterile alpha motif domain containing 10)
- IQCC (IQ motif containing C)
- SVOPL (SVOP like)
- PPARGC1A (PPARG coactivator 1 alpha)
- CYP3A5 (cytochrome P450 family 3 subfamily A member 5)
- ELOVL2 (ELOVL fatty acid elongase 2)
- GHDC (GH3 domain containing)
- PCDHGA5 (protocadherin gamma subfamily A, 5)
- C1orf216 (chromosome 1 open reading frame 216)
- MAPKAP1 (MAPK associated protein 1)
- TMPRSS11D (transmembrane serine protease 11D)
- IFIH1 (interferon induced with helicase C domain 1)
- VIL1 (villin 1)
- ZMYND12 (zinc finger MYND-type containing 12)
- C19orf73 (chromosome 19 open reading frame 73)
- RP1L1 (RP1 like 1)
- DRICH1 (aspartate rich 1)
- PODNL1 (podocan like 1)
- DCST2 (DC-STAMP domain containing 2)
- CLCN1 (chloride voltage-gated channel 1)
- AZU1 (azurocidin 1)
- IFI6 (interferon alpha inducible protein 6)
- FOXO6 (forkhead box O6)
- C11orf86 (chromosome 11 open reading frame 86)
- GRAPL (GRB2 related adaptor protein like)
- KCNJ4 (potassium inwardly rectifying channel subfamily J member 4)
- KCNJ10 (potassium inwardly rectifying channel subfamily J member 10)
- ZBTB42 (zinc finger and BTB domain containing 42)
- COL19A1 (collagen type XIX alpha 1 chain)
- P2RY2 (purinergic receptor P2Y2)
- H2BC3 (H2B clustered histone 3)
- LECT2 (leukocyte cell derived chemotaxin 2)
- MC1R (melanocortin 1 receptor)
- AKR7A3 (aldo-keto reductase family 7 member A3)
- HAPLN1 (hyaluronan and proteoglycan link protein 1)
- FGR (FGR proto-oncogene, Src family tyrosine kinase)
- ACTL8 (actin like 8)
- PRPH2 (peripherin 2)
- TDRD12 (tudor domain containing 12)
- DPF3 (double PHD fingers 3)
- LOC112694756 (uncharaterized LOC112694756)
- RAD9B (RAD9 checkpoint clamp component B)
- NCAN (neurocan)
- ZNF468 (zinc finger protein 468)
- FAT2 (FAT atypical cadherin 2)
- BTBD6 (BTB domain containing 6)
- MERTK (MER proto-oncogene, tyrosine kinase)
- SLC2A13 (solute carrier family 2 member 13)
- RCE1 (Ras converting CAAX endopeptidase 1)
- CD302 (CD302 molecule)
- KBTBD11 (kelch repeat and BTB domain containing 11)
- DDIT4L (DNA damage inducible transcript 4 like)
- TMEM259 (transmembrane protein 259)
- PCNT (pericentrin)
- PPM1F (protein phosphatase, Mg2+/Mn2+ dependent 1F)
- BUB3 (BUB3 mitotic checkpoint protein)
- TSACC (TSSK6 activating cochaperone)
- MUC4 (mucin 4, cell surface associated)
- ANTXR2 (ANTXR cell adhesion molecule 2)
- RASA4B (RAS p21 protein activator 4B)
- INHBA (inhibin subunit beta A)
- STOML1 (stomatin like 1)
- PNMA6A (PNMA family member 6A)
- EIF2S3 (eukaryotic translation initiation factor 2 subunit gamma)
- PLAC8L1 (PLAC8 like 1)
- C5AR1 (complement C5a receptor 1)
- H2BC13 (H2B clustered histone 13)
- UBALD2 (UBA like domain containing 2)
- CENATAC (centrosomal AT-AC splicing factor)
- RPF1 (ribosome production factor 1 homolog)
- E2F2 (E2F transcription factor 2)
- DDX60 (DExD/H-box helicase 60)
- GPR171 (G protein-coupled receptor 171)
- SLC36A4 (solute carrier family 36 member 4)
- OPA3 (outer mitochondrial membrane lipid metabolism regulator OPA3)
- EFCAB8 (EF-hand calcium binding domain 8)
- FAM53B (family with sequence similarity 53 member B)
- ANKRD13D (ankyrin repeat domain 13D)
- PURG (purine rich element binding protein G)
- NDUFB8 (NADH:ubiquinone oxidoreductase subunit B8)
- SCD (stearoyl-CoA desaturase)
- ANGPTL1 (angiopoietin like 1)
- ZNF91 (zinc finger protein 91)
- CHST13 (carbohydrate sulfotransferase 13)
- LTBR (lymphotoxin beta receptor)
- INAFM1 (InaF motif containing 1)
- RAB3A (RAB3A, member RAS oncogene family)
- C4orf51 (chromosome 4 open reading frame 51)
- C2 (complement C2)
- ZNF324 (zinc finger protein 324)
- ARGLU1 (arginine and glutamate rich 1)
- NATD1 (N-acetyltransferase domain containing 1)
- EBF1 (EBF transcription factor 1)
- BST1 (bone marrow stromal cell antigen 1)
- FADS3 (fatty acid desaturase 3)
- PCLAF (PCNA clamp associated factor)
- FDFT1 (farnesyl-diphosphate farnesyltransferase 1)
- RNF24 (ring finger protein 24)
- ITFG1 (integrin alpha FG-GAP repeat containing 1)
- CCDC85C (coiled-coil domain containing 85C)
- INO80E (INO80 complex subunit E)
- ALG8 (ALG8 alpha-1,3-glucosyltransferase)
- PPP2CA (protein phosphatase 2 catalytic subunit alpha)
- CRAT (carnitine O-acetyltransferase)
- LACC1 (laccase domain multifunctional purine nucleosidase 1)
- DHDDS (dehydrodolichyl diphosphate synthase subunit)
- CTH (cystathionine gamma-lyase)
- MDC1 (mediator of DNA damage checkpoint 1)
- ADM2 (adrenomedullin 2)
- NIPSNAP3A (nipsnap homolog 3A)
- HTR2B (5-hydroxytryptamine receptor 2B)
- KIAA0513 (KIAA0513)
- TCF7L1 (transcription factor 7 like 1)
- GLB1L3 (galactosidase beta 1 like 3)
- GPAT4 (glycerol-3-phosphate acyltransferase 4)
- MAGI1 (membrane associated guanylate kinase, WW and PDZ domain containing 1)
- ARRDC1 (arrestin domain containing 1)
- MRPL13 (mitochondrial ribosomal protein L13)
- SLC39A14 (solute carrier family 39 member 14)
- HAVCR2 (hepatitis A virus cellular receptor 2)
- SERTAD1 (SERTA domain containing 1)
- CALCRL (calcitonin receptor like receptor)
- ERC1 (ELKS/RAB6-interacting/CAST family member 1)
- CBX5 (chromobox 5)
- MMS19 (MMS19 cytosolic iron-sulfur assembly component)
- APBB2 (amyloid beta precursor protein binding family B member 2)
- EML1 (EMAP like 1)
- SUPV3L1 (Suv3 like RNA helicase)
- SMIM10L1 (small integral membrane protein 10 like 1)
- CCDC61 (coiled-coil domain containing 61)
- TIPE3 (TNF alpha induced protein 8 like 3)
- PIANP (PILR alpha associated neural protein)
- MOSPD2 (motile sperm domain containing 2)
- KIAA1614 (KIAA1614)
- EBP (EBP cholestenol delta-isomerase)
- PITPNA (phosphatidylinositol transfer protein alpha)
- ATP6V0D1 (ATPase H+ transporting V0 subunit d1)
- GRPEL1 (GrpE like 1, mitochondrial)
